Organism: Homo sapiens
Source: Harmonizome dataset Tahoe Therapeutics Tahoe 100M Perturbation Atlas
Set type: drug perturbation
Association: gene-drug perturbation associations by differential expression of gene following drug perturbation
Measurement: gene expression by RNA-seq

Increased expression (100):
FGFR2 HSP90B1 HSPA5 HYOU1 MYH9 SPTBN1 PDIA4 KRT18 LMO7 PLEC GOLGA4 FNDC3B GOLGB1 KDM3A MBNL2 AKAP9 PPP1R15A CTNNB1 DSPP EZR SEL1L PHF3 DNAJC3 CTNND1 TMC5
LAMB3 CANX EIF4A2 GFPT1 TMF1 ERRFI1 DST EIF1 TMSB4X AHNAK FNIP1 AKAP13 MACF1 HDLBP DSCAM SERINC1 FAM13A PABPC1 RAB1A NUMA1 RB1CC1 KIF16B MYOF AHNAK2 ARL6IP1
ZNF292 KRT17 OGA CALCOCO2 NCOR2 APLP2 SPTAN1 SRRM2 H1-0 ITGA2 KLHL24 HNRNPA1 TNKS UMAD1 HKDC1 ARGLU1 OXR1 NDRG1 TTC3 TXNIP TNRC6B RAD21 ZBTB20 HSPA8 NFE2L1
ANLN CTTN PTPRN2 BNIP3L NONO CAPN8 SPAG9 SFTPA2 PPL ATXN1 CDK19 ATM GULP1 VPS41 MORF4L2 ARFGEF2 CPNE1 MUC17 NPM1 CALR HLA-E SUPT5H SSR1 KMT2A PACSIN2

Decreased expression (100):
- NPSR1 (neuropeptide S receptor 1)
- GMDS (GDP-mannose 4,6-dehydratase)
- TMSB10 (thymosin beta 10)
- HSP90AA1 (heat shock protein 90 alpha family class A member 1)
- GAPDH (glyceraldehyde-3-phosphate dehydrogenase)
- HSD17B12 (hydroxysteroid 17-beta dehydrogenase 12)
- CEMIP (cell migration inducing hyaluronidase 1)
- POTEF (POTE ankyrin domain family member F)
- SCD (stearoyl-CoA desaturase)
- RPL35A (ribosomal protein L35a)
- S100A10 (S100 calcium binding protein A10)
- PPDPF (pancreatic progenitor cell differentiation and proliferation factor)
- ANXA2 (annexin A2)
- LCN2 (lipocalin 2)
- ACACA (acetyl-CoA carboxylase alpha)
- S100A6 (S100 calcium binding protein A6)
- INSIG1 (insulin induced gene 1)
- PKM (pyruvate kinase M1/2)
- HMGCS1 (3-hydroxy-3-methylglutaryl-CoA synthase 1)
- GPX2 (glutathione peroxidase 2)
- CEACAM5 (CEA cell adhesion molecule 5)
- ATF5 (activating transcription factor 5)
- ITGA6 (integrin subunit alpha 6)
- S100A9 (S100 calcium binding protein A9)
- IFI27 (interferon alpha inducible protein 27)
- S100A11 (S100 calcium binding protein A11)
- HMGA1 (high mobility group AT-hook 1)
- FTH1 (ferritin heavy chain 1)
- RPL23 (ribosomal protein L23)
- CEACAM6 (CEA cell adhesion molecule 6)
- LOC102724023 (glutamine amidotransferase class 1 domain containing 3B)
- TMEM123 (transmembrane protein 123)
- FASN (fatty acid synthase)
- PRSS3 (serine protease 3)
- PFN1 (profilin 1)
- SLC2A1 (solute carrier family 2 member 1)
- ATP1B1 (ATPase Na+/K+ transporting subunit beta 1)
- TBL1XR1 (TBL1X/Y related 1)
- MTHFD1L (methylenetetrahydrofolate dehydrogenase (NADP+ dependent) 1 like)
- TNIK (TRAF2 and NCK interacting kinase)
- LLGL2 (LLGL scribble cell polarity complex component 2)
- RPS6 (ribosomal protein S6)
- FDFT1 (farnesyl-diphosphate farnesyltransferase 1)
- RPLP1 (ribosomal protein lateral stalk subunit P1)
- CLDN7 (claudin 7)
- MBNL1 (muscleblind like splicing regulator 1)
- ACSL3 (acyl-CoA synthetase long chain family member 3)
- C6orf132 (chromosome 6 open reading frame 132)
- HSPD1 (heat shock protein family D (Hsp60) member 1)
- LOC112694756 (uncharaterized LOC112694756)
- RPS19 (ribosomal protein S19)
- PHF14 (PHD finger protein 14)
- PTMA (prothymosin alpha)
- ACSS2 (acyl-CoA synthetase short chain family member 2)
- SULF2 (sulfatase 2)
- NHSL1 (NHS like 1)
- DEK (DEK proto-oncogene)
- RAB7A (RAB7A, member RAS oncogene family)
- DLG1 (discs large MAGUK scaffold protein 1)
- TTYH3 (tweety family member 3)
- HMGB1 (high mobility group box 1)
- CBX3 (chromobox 3)
- PRKCA (protein kinase C alpha)
- CLDN4 (claudin 4)
- ENO1 (enolase 1)
- RPS24 (ribosomal protein S24)
- DIAPH2 (diaphanous related formin 2)
- COBL (cordon-bleu WH2 repeat protein)
- MCU (mitochondrial calcium uniporter)
- SLC7A11 (solute carrier family 7 member 11)
- ZFP36L2 (ZFP36 like 2 zinc finger CCCH-type)
- SPINT2 (serine peptidase inhibitor, Kunitz type 2)
- MUC1 (mucin 1, cell surface associated)
- CCT6A (chaperonin containing TCP1 subunit 6A)
- RPS25 (ribosomal protein S25)
- PTPRG (protein tyrosine phosphatase receptor type G)
- SLC7A1 (solute carrier family 7 member 1)
- LGALS3BP (galectin 3 binding protein)
- JUP (junction plakoglobin)
- PDIA3 (protein disulfide isomerase family A member 3)
- CAMKMT (calmodulin-lysine N-methyltransferase)
- RPS21 (ribosomal protein S21)
- KPNB1 (karyopherin subunit beta 1)
- RBCK1 (RANBP2-type and C3HC4-type zinc finger containing 1)
- AHR (aryl hydrocarbon receptor)
- SERPINB1 (serpin family B member 1)
- PKP4 (plakophilin 4)
- IFITM1 (interferon induced transmembrane protein 1)
- LAMA5 (laminin subunit alpha 5)
- P4HB (prolyl 4-hydroxylase subunit beta)
- FBXO11 (F-box protein 11)
- ATRX (ATRX chromatin remodeler)
- VDAC1 (voltage dependent anion channel 1)
- SIK3 (SIK family kinase 3)
- TRPS1 (transcriptional repressor GATA binding 1)
- S100P (S100 calcium binding protein P)
- IFITM3 (interferon induced transmembrane protein 3)
- CST3 (cystatin C)
- TUBB4B (tubulin beta 4B class IVb)
- HLA-A (major histocompatibility complex, class I, A)

Gene set: Larotrectinib sulfate_KATO III
Larotrectinib sulfate perturbation in KATO III cell line (Tahoe Therapeutics)
